Set: BRD-K83667863
Species: Homo sapiens
Database: Harmonizome dataset LINCS L1000 CMAP Chemical Perturbation Consensus Signatures
Set type: small molecule perturbation
Association: gene-small molecule associations by differential expression of gene following small molecule perturbation
Measurement: gene expression by L1000 assay

Increased expression (211):
PSMG1 UBASH3A POLG EPB41L4B GMPR2 PRDX1 CAPG SYNJ2 ZNF37BP BDH1 PLIN3 PDK4 GSTP1 BCAT1 SMIM2 ORC2 ALDH18A1 SDC2 HTR1E USP49 CNOT7 CPVL BID ANKRD1 ERO1A
MMACHC DAPK2 CDX2 POLR1F MAPKAP1 PHB1 COL8A1 CATSPERB PDP1 EXOSC4 MOBP ARHGAP22 TSEN2 CIB1 ZNF43 CIAO1 KCNJ8 SAV1 E2F5 KPNA5 PFN2 CGREF1 AP1S1 NQO1 RNF170
RIOX2 RUFY3 IFNA2 CTTN TMEM43 ABCC9 ELAC1 MRE11 EHF EMSY CYP20A1 DYNC1I2 SNAPC3 MARCHF7 MROH9 CHIT1 ITPR1 ELK4 ME3 FAM171A1 ANKRD49 ALX3 SNX5 KLHL23 GRM3
SLC6A6 TNPO2 CHRNA5 CREBZF YAP1 FOXC1 OMG FHL3 METTL8 ZNF85 MYO7B SYNGR2 NPAS3 BACE1 GPHN FLNB MUC4 SIGLEC8 RPGRIP1L AGAP2 HDGFL3 UCHL1 SLC19A4P DGKI ODAM
ELAVL3 LINC00472 EEF1AKMT3 ETS2 GLOD4 DARS1 RPH3AL PDCD6IP KIAA0586 GLTP PURA RPS26 PREPL LZTS3 SYNCRIP LTBP2 PALS1 SPPL2B SCRN3 ADGRF1 SLC9A5 ABCA11P DCTN2 RFTN1 HK2
RAG2 NDC1 ABCC3 APH1A EPB41L1 MOG TMED3 SERGEF TFCP2L1 TBC1D2 TRPC4AP RNF121 TSHR CAMKMT ZNF430 QSER1 REPS1 SCAMP1 ECHDC1 ACP6 MYO5C ARF3 DLG1 METTL1 NSMCE4A
CBX6 NR3C2 LRFN3 ZNF22 NOS1AP PTPN3 NUBPL ABCB7 MYL10 RXYLT1 DYRK4 CD9 ZNF639 CSF2RA CHM TMC7 SHC3 MTCH2 SLC39A4 RFX7 NKX2-5 DIRAS3 PEX26 CYFIP1 LRP5L
EEF1D NR6A1 HDHD3 DNAJC10 DOP1B AK2 UCP3 GNG4 TAS2R4 SV2A PTPRR KRT12 PPP3CA COA1 BPNT2 EXD2 PRB4 ALKBH4 NAGLU TREM1 IPO9 H1-0 KTN1 MIS18A MLLT11
PTBP3 ELP3 EXOC5 CCL22 PRKAA2 ITCH LMO7 STK16 AGPS AASS SCMH1

Decreased expression (228):
FEZ1 ASCC3 CADM3 HBBP1 SOCS2 RAMP2 SYNGR4 TFAP2A RASIP1 IL33R HBZ GYPE SPCS3 NDEL1 FUT1 ALOXE3 KDM6B GATA1 CDH7 PLSCR1 KLF1 MEST APOB ADH5 YWHAH-AS1
ELOVL6 CASP1 MYL4 ADGRA2 APOM ASPA NID1 IFITM1 SNRK TFAP2C CRABP2 TDRKH UBE2L6 SERPIND1 FOXN3-AS2 TXNL4B ATP5IF1 GMPR SORBS1 ALAS2 DMPK ITGAL MMP1 ORM1 TMEM35A
SOHLH2 GPR50 RCVRN SPON2 HSPA1A SERPINB2 EIF1 NDUFS6 SMTN TGM3 PCDH12 TMEM41B NEUROD2 C5orf22 JARID2 PLA2G2E TNNI3 YIPF3 SERINC3 ADAMTS8 CSH1 MPZ CNOT6 MYO1F CBR4
YTHDF2 CDK17 TPP1 TNFRSF25 GH1 KEL CALCB EPB42 HYAL4 KLHDC10 HLA-G SAP18 KLK5 GLYAT ZFR2 FTCD ELAC2 HDAC4 PTGS1 FXYD1 GSTA1 RTN2 BTG4 LARP4 BPGM
GNRH2 SLCO4C1 VNN2 KCNC3 DVL2 ATP8A2 TES TFR2 PIM2 MAP3K7 BCAT2 ZNF329 RHCE TSPO2 APOH GFRA3 HTATSF1 KIR3DL3 ROBO1 PTGS2 PLEKHO2 ACRV1 TMEM74B SRGAP3 CLDN17
RAB11A HBD UFM1 IL1B IFI27 CSHL1 DUSP6 GDF15 NGFR MTRR MMP10 GPR137B OCRL LY6G6C RALYL SP2 PPP1R15A UBE3B AGT USP48 STX6 GRM4 TBXT PRDM1 PCP4
TMEM140 CETP SLC2A9 SDC3 KCNMB3 CDK11A LAMC3 CDSN TMEM39A SRGN HLA-C WDR70 IFITM3 ATG3 S100A8 ADGRG6 ADGRG2 ALDH4A1 ARG1 SERPINB9 ACSL1 NTRK1 KLKB1 CSRNP2 RBFOX1
ALDH1A2 ACTR6 CD36 TSPYL2 ROS1 UBB CAMTA1 B3GAT3 SOX13 HRH3 AREG SLC67A2 PRM1 HAGH CHAC1 PCDH17 HBQ1 APOA1 TEC DRD5 TAL1 FRG1 TIPARP VEGFD CDK5R1
CLEC3B KDM7A LINC00574 PRR36 NHLH1 NSG1 TAGLN3 KLHDC2 AVL9 FDPS CCL4 RAP1B IK ZNF211 SUB1 MICU1 APOC3 CCR4 REXO5 IFITM2 HMGCS1 CDH5 GPM6B SLC17A3 CPA2
HCLS1 KCNH2 ATP1A2
